# GSE171177,GSE171181 1 V 2 E7107 HUMAN

Organism: Homo sapiens
Source: Enrichr library RummaGEO DrugPerturbations 2025
Set type: genes differentially expressed after treatment with a drug or compound
Resource: https://rummageo.com/

Up-regulated or higher (657):
H2AC6, HEXIM1, SPRYD4, NHSL3, MAPRE3, CCDC25, GSTP1, CGN, NHLRC4, FRAT2, KDSR, LAPTM4A, FAM227A, KATNAL2, TSEN2, ERG28, DNAJB4, VSIG10, FECH, RINL, REXO2, SETD7, CSTF2T, GYS1, TFE3,
CDHR2, KAT2A, PCTP, SLC35B4, STKLD1, TRIT1, SYVN1, ZNF853, GATB, E2F1, UQCR10, HMBS, TRPM4, MYO5B, DNHD1, BRPF3, SDF2, TIMMDC1, APOL1, TEC, MTG2, ARV1, KLRG1, LTAP1, CBR4,
COL6A1, TMCC2, SLC2A4RG, CYB5R5, GVQW3, AHCYL1, CASP8, MDC1, ENPP1, IFT27, HTATIP2, SPRYD7, TBX18, SLC26A6, SHFL, FCGBP, NPTXR, FIBP, FTL, ZSWIM7, TCTN1, B4GALT5, FAH, DEGS1, EI24,
MTURN, NBPF1, ID1, RAB40B, TTPAL, ATP6V0B, SERTAD1, PANK2, SLC39A14, ZNF589, AKR1C2, ZNF862, CTNNA1, CCNJL, TMEM97, SRSF5, TMC2, TMEM127, ADORA2B, DRC4, TSPAN3, PODXL, RPL26L1, PORCN, PIGZ,
APOBEC3C, FAN1, FUCA1, SSH1, POGLUT2, SYNJ2BP, TGFBR3L, ARSA, HES6, MYL12A, ZDHHC8, KCNAB2, PPM1N, EGFL7, SEMA4F, YBX2, CBR3, SCARB2, THEM6, TEP1, CTTN, TMEM39A, ZNF664, ZBTB39, KIFC2,
GBA2, AKR1C3, TEX2, PRDX1, EHD4, METAP1, GNPDA1, DHCR24, DKK4, PTGR2, ASRGL1, TPD52L2, UAP1L1, MGAT4B, TALDO1, BEND6, FRMD6, TEX19, AREL1, ARGLU1, ZNF500, KCNAB3, ANAPC5, GPATCH4, DYNC1LI2,
GPR153, DHFR, ANKRD9, SENP3, STK36, BICD2, GM2A, ERBB2, VPS9D1, MICALL1, SRPRA, KIF5A, PSENEN, TMEM14A, GSTM2, ATP6V0D1, SEC14L2, MATCAP2, ZFYVE19, UBXN10, SLC2A11, CHURC1, PEBP1, CLIP4, ARHGAP29,
KIF1B, GNS, PDCD7, RBFOX2, SLC31A1, LIMK1, ABHD6, SCPEP1, PGPEP1L, CASKIN2, AMER1, PRXL2A, ARRDC1, PSPC1, ZBTB40, NLRC5, EME1, HCN3, DST, ANTXR1, NBEAL2, SRSF7, GARRE1, PSMC5, NPC2,
ATRAID, ACSS2, FBF1, GMPR2, F3, DSE, DSTYK, PTDSS2, LUC7L, FTH1, HDAC11, KHDC1, RRAS, ITSN1, C1QTNF6, GLYR1, MRPS33, EFNA4, GNA12, CABLES2, LRRC10B, DNAL1, AHNAK, PPIF, TIMCC,
TBXAS1, CLIP3, KCTD17, IFI6, TSPAN17, ARHGAP25, PPARD, PLXNA3, GPR161, GSR, ADI1, ATAT1, HIPK2, KLHL17, DUSP3, SLPI, TTC38, SLC25A23, DLX1, IRAK1, TXNRD3, TFRC, CELSR2, GLIPR2, GCC1,
NQO2, MRPS21, UGDH, METRN, SEC31B, CROT, FAM219B, TEX22, MTIF2, PHLPP2, LRRC14, QRICH2, GSTA4, ANXA2, NT5DC2, SARM1, TK2, SNX33, PLA2G12A, KCTD2, SEMA3G, IDS, NLRP4, SDHAF2, BRD3OS,
JAK3, IGSF3, TMEM216, SLC38A1, AGAP3, UBL4A, PGBD2, PCYT1A, ZBTB34, GPS2, DPYSL5, RBM38, LOXL1, GABARAPL2, RWDD2B, ENTPD7, UCK1, GCLM, SNX14, KIF3C, TNFRSF10B, UROS, STARD9, PRKAG1, LZTR1,
MAP4K2, TBK1, MYH3, RNF170, CCDC136, KIF5C, PACSIN3, STK16, SFXN5, MPZ, NRIP3, MAPKAPK2, SMCR8, PHTF1, TPRG1L, ZDHHC4, ANXA4, IER5L, PPP1R16B, UQCC1, TRAF3, SCN8A, ACADSB, CKAP4, PLEKHB2,
PCED1A, TMEM54, NQO1, SKIDA1, C8orf33, CA8, TPST1, EXTL1, F11R, TCTA, SH2B1, AXIN2, CCDC181, ARID3B, IER3, CTSA, SDC3, NXF1, DNASE1L1, BDNF, MED29, SLC35A4, ALKBH6, RPL39L, TMEM9,
IAH1, ABHD4, TNFRSF10A, REEP2, DYNLT2B, RAB24, LEPROT, TBC1D24, UNC119, EFCAB5, OPLAH, MVD, TLE2, MOB3C, ZSWIM1, CERCAM, ABLIM2, ZMYND19, RBM15, FYTTD1, ZNF768, C10orf143, N4BP3, RHOBTB2, SWAP70,
PPP1R15A, PNMA1, CSTB, TMEM158, RSRP1, ATP6V0A1, SLC50A1, IMPDH1, GNAZ, PAAF1, DUSP5, MRPL24, PPP1R3E, MTCL2, COA7, ZCCHC24, STMN3, GBGT1, SAT2, RNF145, ILRUN, TSPAN15, IL17RD, SH3TC1, WDR45B,
AKTIP, GPNMB, CATSPERE, USP40, PEDS1, TMEM208, ENGASE, PFN2, TMEM242, ANKLE1, ACAA1, CCDC191, GAA, EIF2AK4, MARCHF8, GFOD2, RPS19BP1, STX3, GRINA, HIP1, PPARA, MYCBPAP, FLNA, UNC13D, FITM2,
SLC25A33, SMIM3, NAGA, HMG20A, PLEKHA4, KIF3B, INAFM2, PLOD1, ID2, TRIM45, MYO1E, MLLT11, ZNF830, GET1-SH3BGR, ZNF488, NEURL4, TLE6, FSTL1, NMNAT1, KRABD2, UBE2D4, JCAD, CEP112, FBXO30, ADAMTS12,
MYH15, DTD1, ACACA, C20orf96, MAP3K3, PITHD1, SLC2A6, FAM234A, LRP8, RPRD1A, BCL2L13, TMUB2, SMOX, QPRT, NECAB3, NLN, FKBP2, SEPTIN3, PON2, RNFT2, TXNRD1, IFRD1, ELMOD3, ALG2, TRIM66,
PARP3, ITPKA, CCS, PRKCD, RNF185, HSPA6, HMCES, CCDC102B, CPT1A, MNMIP1, OAT, RTL6, THBS4, C1orf216, TXN2, CHST15, VEGFB, KATNIP, CDK2AP1, PCYOX1, LYRM9, SLC67A2, EFNB2, IER5, DOK4,
C3orf18, SLC38A7, TSPYL4, H1-0, EMC3, SMIM12, EFR3B, PKDREJ, RXYLT1, TYRO3, ABCC5, TLE1, NGFR, GRN, KICS2, ATP13A1, PLCD3, GATC, IGSF9, CYP4V2, TEX261, BBS2, SYT12, ITM2C, SNN,
MRNIP, HOMER3, DDX17, RANBP10, ANKZF1, PFKFB2, SLC35B1, GGCX, FAM89A, ASB13, SLC26A11, RXRA, CLBA1, SIAE, ICOS, SLC66A1, PFKM, NINJ1, GOLM1, GALT, M6PR, GABARAPL1, SULT1A1, RGPD1, PLD2,
WDR53, BMP10, TMED4, MISP3, GALE, SLC25A30, PLEKHH1, MED25, IP6K2, SRGN, PLXNB2, NUMBL, RIMKLA, GCHFR, NEK9, PHGDH, ACY1, SMIM11, NME1-NME2, KIAA1549, RBKS, RNF215, CNPY2, SLC45A1, MAFG,
PLXNB1, NUTM2D, EPHX1, AKR1C8, DGAT2, LDLRAP1, MRS2, RNF123, CNN2, RBBP9, CD59, BSCL2, CEP164, GPRIN1, TMEM169, AUP1, B4GALNT1, CDIP1, CTSB, SGSH, ACD, CTSF, LIPC, INPPL1, CAMK2G,
RSPH3, GIPC1, CFAP44, HMGCL, SYNM, MUSK, TKT, CEP19, MED17, OSGIN1, RAB35, DCTD, CMTM4, NAT8, AP3B2, CCDC88B, ANKRD23, HID1, ADAM15, GINS2, ABCA2, MSRB1, SRR, KIF1C, TP53INP2,
KLHDC8B, TTYH3, SEPTIN4, PCDH12, CCDC92, PSKH1, ZDHHC18, RNASEH1, CINP, EPHB4, TLR6, NANS, ATPAF1, ALAD, C11orf71, SLC48A1, IP6K1, LPIN2, BLCAP, CCDC137, TMEM218, TTC23, GSTM3, NRBP2, PTPMT1,
PGBD4, RELL2, PATL2, TMEM243, MAP2K3, GTF2IRD2B, BPHL

Down-regulated or lower (1319):
HMGN1, WSB1, EMB, CD2AP, WAPL, CSNK1G1, RBBP7, RBX1, PPP3R1, ANKRD44, RABL3, MTDH, ECT2, RFC3, NUP155, H2AC20, MGAT4A, ADA, NEDD1, UBE2D3, TC2N, PTBP3, PTPN2, NCAPD3, TOMM70,
JADE1, HYDIN, IGFBP2, CALCOCO2, ANP32B, RIPOR2, TACC1, RAB3GAP2, ITM2A, NEK7, CYSLTR2, TRPM5, CHAC1, SEC24B, PIK3C3, NFATC3, EIF3L, RPS13, RPL11, CDR2, SLC71A2, ARHGAP32, CCNB1, MARCHF6, CLTC,
CENPF, CD96, CAMK2D, SND1, CCDC171, VEGFA, PRKCB, STAT1, GPR174, N4BP2, ZNF148, PDS5A, CD226, MBNL1, CRB1, ROCK1, SF3B1, CDK1, HELZ, ZBED2, IQGAP2, SP4, PIAS2, CXCR4, RLIM,
RORA, HERPUD1, SLBP, LARP4, GNRH1, GXYLT2, ERCC6L2, CD38, RPS27A, RPL23, HSPA9, NCAPH, RRAGB, KIF23, MTHFD2, PIK3R1, PIKFYVE, CFAP161, ARHGAP18, IKZF2, RBMS1, SRPK2, EMSY, RACK1, LNPEP,
PNRC2, SGO1, GLRB, TARS1, SLC16A6, SACK1D, HLTF, GRK3, PELI2, FOCAD, CHST11, EXOC4, CENPK, RAD51AP1, GALNT15, TIFA, SELENOI, LDLRAD4, SRSF4, PTP4A2, LRRFIP1, GABPB1, SRSF10, RBMX2, CCT4,
MLH1, PLCH1, KRIT1, CNOT6L, MTR, SPNS1, NBAS, SMCHD1, WAC, E2F7, CHML, TMSB4X, RPL27, KIAA1671, DDX24, NUP88, MATN4, HDAC2, MCTP1, ANTXR2, HIPK3, KIF11, TMPO, ABCB7, RAD21,
LRRC28, TENM1, DOCK2, RPL23A, NREP, PBRM1, PDS5B, PSTPIP2, PPP1CB, CIAO2A, COMMD10, NUDT4, FRMD4B, TICRR, GABPB2, NGRN, AARD, ATAD1, TTF2, NUP98, WDR7, CCDC91, DHX9, ULK4, LMBRD2,
MANEA, IWS1, EPHX2, LEF1, RPL36A, DENND2D, VPS13B, FCHSD2, MTRF1L, SLX4IP, EXOC6, ZBTB44, LYST, INTS8, GNAO1, P2RY8, INPP5A, SSBP2, CHD1, ITGA1, EIF3H, STX8, SAP30, NUP93, LHFPL5,
NEK10, RBMX, GMCL1, TMBIM4, PPP2R5A, NKTR, CAPRIN1, BIRC6, HDAC9, ZFP91, TNIK, EID1, LCLAT1, KATNBL1, PPP6R3, APOL6, VMA21, ERI2, NEDD4, RPL10A, PKNOX1, NOL4L, ANLN, CEP120, KDM4C,
EDEM1, SGO2, SLCO1A2, RBM33, C12orf75, PLCL1, RAB33B, RSL24D1, DLEU7, RPL17-C18orf32, ACVR2B, PRORP, TCERG1, OGT, RPS15A, CDHR1, THUMPD2, RPS27, YEATS4, GNAQ, PTCD3, TNFAIP3, PXYLP1, ATP2B1, TUBB,
PELO, CDKN1B, SMAD4, IZUMO4, TUBA1B, RTN4, CORO1C, PGGT1B, ETV5, TRIB3, SRSF1, ELAVL4, AURKA, EIF3M, MTA3, TMEM33, PHC3, MTHFD1L, KIAA0408, ARHGEF7, CCNL1, HYCC2, KMT2E, EGLN1, ANKRD37,
FYRD1, PLEKHG1, RPS20, THRAP3, KIF4A, FRG2C, UGGT1, HHIP, UBA6, FOXP1, FNBP4, TRANK1, EVI2B, GNL2, SLC7A5, PSIP1, PAXBP1, TFDP2, SLC1A4, ZNF518A, COMMD3-BMI1, SON, ZNF337, GNAI3, CEP57L1,
PDP2, RORC, EIF2S3, KPNA2, PRPS2, RTKN2, ACTR3, PPM1K, NNT, ZNF423, DSCC1, AZIN1, DOCK5, OPALIN, NSD2, GMEB1, MIER1, UBXN7, PMEPA1, PDIK1L, CD47, DEK, FAT1, IL7R, APBB2,
ANKRD17, CHI3L2, ASCC3, BCAT1, CHRNA2, RTRAF, AP1S2, MEX3C, PCNA, TRIP12, S100A11, BUB3, ARL6IP5, DLG1, ZFR, THSD7A, MCM6, MRPS30, SPAG5, TRAF3IP3, TOP2A, TSEN15, KNL1, PUM2, GIMAP7,
MCPH1, BROX, RPL26, LIG4, PTMA, MCM4, CALM2, IMMP2L, FYN, CLASP1, DEPDC1, PDGFC, SLC12A6, TM6SF1, ZCCHC10, UXT, NF1, NFYA, PARD3, ERBIN, LMAN1, DDIT4, STRN, EZH2, TIPRL,
USP1, OSBPL8, GDNF, RGCC, BPTF, NAP1L1, XIAP, PABPC1, DGKE, NAA15, ANK2, EEF1A1, RUMY4, EIF3A, SCAF8, PAQR3, PKP4, HEATR5B, CCNA2, OGN, PLAG1, PRPF18, SEC63, FUBP1, PIF1,
STK39, TMX4, N4BP2L1, ACKR3, GOLPH3L, XBP1, BNIP3L, RPS4X, DARS1, SPAST, PTAR1, CEP97, ARID2, SLC36A4, TTC28, SLC8A1, CHD1L, NIPBL, COIL, MORF4L2, RBPJL, AFF2, POLH, PYHIN1, SECISBP2,
NACA, MEF2A, MDM2, SIPA1L1, DYM, NFYB, IPO5, QSER1, CDKN1C, HS2ST1, REXO5, MND1, SLC25A5, IRF2BP2, YTHDC1, MSH2, BCAS3, ARHGEF39, EIF4G3, HNRNPF, SMAD2, TOPBP1, HSPA8, GCSAM, EXOSC9,
GLS2, VPS45, LRBA, DDX60, FRMD4A, CBFB, LYRM4, RCOR1, CTSG, POLA1, FAM76B, SOAT2, PAN3, TPMT, DOCK8, DHX15, MPHOSPH9, TAF1, TARP, NECTIN3, IGF2BP3, CDC5L, RPL12, SPDYE2, CPA4,
ATAD5, CKAP5, USP24, PTEN, PJA2, KCNA3, KALRN, MICAL2, TMEM41B, RPS6, MED14, CLSPN, HECTD1, SYNGAP1, CKAP2L, BACH2, CD1B, COLEC11, RCSD1, SKA1, ZNF566, ZNF292, SPATA13, NUCB2, CGGBP1,
CCDC88A, KAT2B, NOA1, PPM1B, WDR36, DENND1B, ITGA4, CEP128, GPCPD1, MTREX, ACTL6A, ARHGAP11A, LSP1, CCNT2, KLF13, PRELID3B, SLC16A1, UBE2B, RASA2, AGO2, GSDMB, MOB3A, NSMCE4A, PPP1R1C, KIF2C,
SCAPER, CD69, TPR, RAG2, FOXO3, ILF3, ZNF277, MACF1, RNF13, EIF4E, ZNF711, MCC, EPPK1, WT1, BTBD3, STXBP5L, ITPRID2, RPL22, KIF3A, NR2C2, RNASEH2B, RB1, LCT, DDX46, PIAS1,
ARHGAP26, STK26, PTPN22, SUZ12, EGLN3, CEP78, SRP72, ELOVL4, AARS1, NIBAN1, TSHR, NGLY1, SENP7, CCT5, C2CD2, PGK1, CTDSPL2, CAPZA1, SYNE2, SREK1, UTRN, DCK, NCAPG2, ATP23, SERBP1,
ATP2B4, ZNF101, RPL3, CNOT10, VPS13C, H2BC9, GABRR2, TOX, ATF4, OLA1, NR3C1, ARID5B, TPD52, STMN1, ARSG, IQGAP1, RPL13A, DLGAP5, CDKAL1, CD2, EXOC5, CENPE, RHOH, LCORL, CMTR2,
CHORDC1, COPS5, SAMTOR, RAG1, BTN3A3, UFL1, LPP, PCNP, NAA25, ATXN10, HMGN2, EED, CD1E, SYNCRIP, GFPT1, ATF3, GTSE1, CFTR, ATP11B, EFNA3, DIAPH2, RAB2A, LMBR1, FAF1, CEP152,
SASH3, DICER1, DCAF16, RBM39, ZBTB25, RAB6A, ITM2B, DBR1, CCT6A, TDRD3, RPS19, BRIP1, ZFP36L2, YWHAH, NPIPB2, FBXO5, SLC43A1, MARS1, NPIPB5, STAU2, MOB1B, MKI67, LOC102724023, LDHA, NAA20,
HERC1, SUCLA2, ATP9B, SSBP3, SNRK, DYRK1A, SH2D1A, ARMC1, FAR2, ZNF706, RAB3GAP1, HNRNPA1, KIFAP3, RPS18, PCM1, DIAPH3, RESF1, POU2F1, RBM43, KIF22, AKAP11, SNX5, VPS13A, NEB, HJURP,
ARHGAP19, LRIF1, ARPP21, FXR1, RBM25, CEP57, MCUB, SMNDC1, MAD2L1, MAN2A1, EEF2, NEU3, GTF2A1, ABCG1, MELK, PPM1A, ARID1B, DTX3L, ZNF529, C2CD5, CELF2, WWOX, CR2, MYB, ADAMTS18,
PPP1CC, MRPL13, PMAIP1, SLTM, POLK, LNPK, CSNK1A1, FYB1, PSRC1, NUDT21, CCNB2, TUBE1, MFAP4, SLC16A7, RPS8, GPC3, BCL11B, TMEM123, DNAJC5, CSGALNACT1, FOXN2, ERC2, GMPS, ANO6, PI4K2B,
CCNI2, TNPO1, NDUFAB1, PTGES3, ANKRD10, TTK, ARAP2, TRA2B, NPR2, TMED10, TRPM2, NEIL3, NCBP3, CEP43, CBX5, RSRC2, PMP22, PSMA6, KIAA1217, MSI2, PCDHB11, COG5, KDM7A, HPS4, DEPDC1B,
TOP2B, PTPN4, VEZF1, NUP160, FAM111A, GINS1, DUT, GLCCI1, PLEKHA5, NUP205, IMMT, SRSF3, HCFC2, MGA, EVI2A, NPIPB3, ANKRD36C, DDX10, LUC7L2, UBE2J1, PPP2R1B, SLC4A7, DAND5, OTUD4, SKA3,
C1QTNF3, SPAG9, TTC7A, RTTN, SEH1L, PPP2CA, MXI1, RORB, KIF14, PSAT1, KLF12, H2AZ1, AFAP1L2, VLDLR, TFAP4, KHDRBS1, IL4, ADM, TRAF3IP2, TRDMT1, ARPC5, ITGB3BP, PHGDH, C18orf54, RPL6,
CNTLN, CEBPG, RFWD3, ACTG1, BUB1, THEMIS, PRRC1, SMC5, KNTC1, SDHD, TMF1, GPSM2, ECHDC1, CARS1, ZNF318, HSPA14, RPL4, RUMY2, PHIP, HNRNPU, ANKHD1, BDP1, YARS1, RUBCNL, SARS1,
RSL1D1, KIF21B, RPS7, CCNI, TNFAIP8, RPS17, PTPRD, CEP85L, DCLK3, GPR137C, MBNL2, SP3, MBNL3, RPL30, SLC39A8, MIS18BP1, RPS24, LSM14A, SELL, RPS3A, GART, NCOA1, ADAMTS17, HMGB1, FMR1,
BAZ1B, RANBP9, C8orf88, TMX1, RGS16, GUCY1A2, ZNF439, PHF14, GIMAP2, KMT2A, RPS12, CAND1, GSK3B, RABGAP1L, ACAP2, SSH2, MATR3, TP53RK, SAMD12, MIB1, HCK, USP34, LRRC37A3, USP44, PCNX1,
ATP5F1A, NEMP2, ANXA1, TRIM27, MKLN1, NOP58, SKA2, LAIR1, KPNB1, MBTD1, AKNA, HMGA2, TRRAP, PALM2AKAP2, COPG2, TGFBR2, DNAH11, CERKL, HNRNPLL, CD247, SLC39A10, PBK, SPCS3, SPPL2A, RACGAP1,
XRCC5, IFI16, RUMY1, GFI1, ZCCHC8, DCP2, RAB30, SPG11, IGBP1, TPX2, ASS1, WDR43, S100PBP, PIMREG, TXLNA, ANKRD36B, DNA2, ATAD2, GABPA, EXOSC8, CDK17, TACC3, FIRRM, PDPK1, ZMAT3,
HAUS1, LDHB, AAK1, CLEC16A, RPL9, RUNX2, USP42, RPL39, MSH3, ATF5, CDCA8, KIF20A, MLLT3, NRN1, CBX3, TBC1D31, FBXL4, RIOK3, PRKDC, SPTBN1, SLC2A3, PLSCR1, PPM1L, TUBGCP3, ATRX,
AGTPBP1, RPL15, NEK2, DNAJC1, TENT5C, PTPRM, BAHCC1, XRCC6, LBR, TFEC, PDCD4, GPR180, CDK6, UBASH3B, STAG2, SCAF11, ZNF652, IRAG2, SEPTIN6, CCR9, POU3F2, NUSAP1, FTO, RALGAPA2, TRIM24,
SPC25, SLIT3, EVL, RFX3, CTTNBP2, INTS13, RBM28, GRID1, NHLRC2, FHIT, ANKRD36, TPT1, ZC3H6, CTCF, SMC4, MDM4, DDX59, E2F8, DUSP16, HSPH1, KAT6A, AK1, PTPRG, CENPP, PCMT1,
GNB3, IPMK, SOX5, IL32, RPL5, EIF4B, NECAB1, ST8SIA4, DNMT3B, SPC24, PRR11, G3BP1, BCL11A, FOXN3, PDCD6IP, RPL21, ST3GAL6, H2AZ2, NCOR1, GMNN, SPRED1, EIF2S2, CLASP2, CCNG2, SCAI,
RAD51B, CCT8, RPS25, RPL7, CPSF2, DENND4A, METTL4, RPS4Y1, SMARCC1, STT3B, ELAPOR2, OAZ1, KCTD9, BRWD3, ALCAM, RAP1GDS1, ZNRF2, RRM2, NDC80, VIRMA, NOTCH2NLC, KMT2C, NRIP1, CDCA2, DOCK10,
USP49, ADM2, PDE12, PRKACB, CCSAP, CNTRL, SEC62, HSP90AA1, KIF18A, SUCNR1, UBA2, ASNS, CCP110, TAGAP, STIL, ALDOC, COPS3, RO60, UBR5, ZNF143, FNBP1, NCOA7, LRATD2, DUSP10, DOCK11,
TRIM13, GNA13, ATP6V1A, NOP53, SRSF11, NAIP, ABHD17B, HP1BP3, IGLL1, RSBN1, RPS23, PLK4, PHF8, MORF4L1, ZEB1, CAMK1D, CDCA7L, TDP1, FBXW7, DDX56, WEE1, PCGF5, ESYT2, NUDCD1, FRYL,
BHLHE40, SIN3A, NCAPG, SFPQ, RFESD, PTGDR2, PXK, GATA3, PTCRA, IARS1, ARHGEF6, ALDH3B2, TOMM20, GOLT1A, DHDDS, EIF3E, GRAP2, ING3, TAF1B, STK17B, CKAP2, NCKAP1L, ETNK1, C17orf75, ZNF160,
MYCBP2, FGR, UBE2A, ELOVL5, HNRNPR, CHRNA3, FYCO1, NUP133, TCF12, BARD1, UBE2E1, BCHE, ZCCHC7, HBS1L, INPP4A, FBN1, SH3BGRL, ALMS1, EEF1G, CDK5RAP2, STS, TBL1XR1, SINHCAF, SRRM1, DNAJC9,
ITPR2, CCT2, CLMN, NCOA4, CENPW, ARB2A, ZBTB20, PUM3, CENPI, MINDY2, RFX8, PLXDC1, FAM107B, RPL37, NUP50, EEF1B2, GBP2, CD1C, QTMAN, PTPRC, GARS1, CENPA, FBXO43, RPL37A, BTG1,
NSD3, RGMA, TOX4, CCR8, TMEM131L, LMNB1, CAMK4, CEP192, RELCH, METTL18, SYNE1, OR10K1, KIF15, XPO5, ARHGEF10, ADAM10, IQCB1, ESCO2, IKZF3, HMMR, RHEB, RGL4, GPHN, STK17A, JAKMIP3,
SUPT3H, SLC25A15, ZNF100, SMC1A, UBQLN1, LDLR, TLR5, ZNF280D, KIFC1, PLCB1, KDM5D, EIF3F, DDIT3, SLC14A1, MARK3, DNTT, NARS1, TTC17, CD244, ETS1, RPL34, FAM162A, TRAM1, USP7, EPRS1,
SUSD4, CENPC, RHOA, ITK, SEPSECS, APPL1, BUB1B, HADHA, RRM1, MMS22L, MRPS5, CEP41, CBFA2T3, BRAF, MXD3, ANP32E, MPV17L, MTMR6, PPP2R5E, SHQ1, PSMG2, ATP11C, TNKS, TYMS, ACTR2,
XPOT, CEP295, KLF6, GAS2, UTP14A, PTRHD1, DPYD, ASPM, RPL18A, CDCA3, SH2D3C, HAUS2, FANCI, CREB1, SLC38A1, YWHAE, HADH, CCNF, SAMSN1, NUP62CL, RPL35A, SLF2, UBE2Q2, HOOK2, ITPR1,
UBE2T, SH3GL3, KBTBD11, NCAPD2, PPP1R12B, WIPI1, AFF1, RPLP2, MYC, RPL29, NPIPB13, COASY, BORA, ARL15, DDHD1, INO80D, ELOF1, NASP, CDC25C, IFNAR2, CLIC4, CKS2, RPS10, RPL22L1, NUCKS1,
PCK2, RPS9, IKZF1, APBB1IP, RPL31, EDEM3, HMGB2, INTS7, PPP3CB, DNAJC17, GBE1, KIF2A, HPRT1, ZNF273, RFTN1, ARHGAP15, TCP1, BAZ1A, PIK3CG

Study: GSE171177, GSE171181
